Organism: Homo sapiens
Source: Harmonizome dataset Tahoe Therapeutics Tahoe 100M Perturbation Atlas
Set type: drug perturbation
Association: gene-drug perturbation associations by differential expression of gene following drug perturbation
Measurement: gene expression by RNA-seq

Increased expression (100):
- MEST (mesoderm specific transcript)
- PDE4D (phosphodiesterase 4D)
- VEGFA (vascular endothelial growth factor A)
- PABPC1 (poly(A) binding protein cytoplasmic 1)
- TMSB4X (thymosin beta 4 X-linked)
- IMMP2L (inner mitochondrial membrane peptidase subunit 2)
- TSHZ2 (teashirt zinc finger homeobox 2)
- GAPDH (glyceraldehyde-3-phosphate dehydrogenase)
- EEF2 (eukaryotic translation elongation factor 2)
- EIF4G2 (eukaryotic translation initiation factor 4 gamma 2)
- COL1A2 (collagen type I alpha 2 chain)
- EEF1A1 (eukaryotic translation elongation factor 1 alpha 1)
- PRKG1 (protein kinase cGMP-dependent 1)
- FTH1 (ferritin heavy chain 1)
- P4HA1 (prolyl 4-hydroxylase subunit alpha 1)
- ENO1 (enolase 1)
- FER (FER tyrosine kinase)
- EGFR (epidermal growth factor receptor)
- GSE1 (Gse1 coiled-coil protein)
- AHNAK (AHNAK nucleoprotein)
- HSP90AB1 (heat shock protein 90 alpha family class B member 1)
- CANX (calnexin)
- HSP90B1 (heat shock protein 90 beta family member 1)
- HNRNPA1 (heterogeneous nuclear ribonucleoprotein A1)
- TEAD1 (TEA domain transcription factor 1)
- RPS3 (ribosomal protein S3)
- CALR (calreticulin)
- CADM2 (cell adhesion molecule 2)
- RAD51B (RAD51 paralog B)
- APLP2 (amyloid beta precursor like protein 2)
- LINGO2 (leucine rich repeat and Ig domain containing 2)
- PRELID2 (PRELI domain containing 2)
- RPS8 (ribosomal protein S8)
- MGP (matrix Gla protein)
- ROBO1 (roundabout guidance receptor 1)
- BNIP3 (BCL2 interacting protein 3)
- DDIT4 (DNA damage inducible transcript 4)
- ZFP36L1 (ZFP36 like 1 zinc finger CCCH-type)
- PTMA (prothymosin alpha)
- P4HB (prolyl 4-hydroxylase subunit beta)
- MACF1 (microtubule actin crosslinking factor 1)
- THSD4 (thrombospondin type 1 domain containing 4)
- PDIA4 (protein disulfide isomerase family A member 4)
- BCAS3 (BCAS3 microtubule associated cell migration factor)
- WWOX (WW domain containing oxidoreductase)
- PHLDA1 (pleckstrin homology like domain family A member 1)
- RACK1 (receptor for activated C kinase 1)
- PDE10A (phosphodiesterase 10A)
- DHRS3 (dehydrogenase/reductase 3)
- ARHGAP21 (Rho GTPase activating protein 21)
- LARP1 (La ribonucleoprotein 1, translational regulator)
- NBEA (neurobeachin)
- PIK3R1 (phosphoinositide-3-kinase regulatory subunit 1)
- RPL3 (ribosomal protein L3)
- SET (SET nuclear proto-oncogene)
- PHF21A (PHD finger protein 21A)
- BRD2 (bromodomain containing 2)
- RPS2 (ribosomal protein S2)
- RUNX1 (RUNX family transcription factor 1)
- PLEKHA4 (pleckstrin homology domain containing A4)
- NDRG1 (N-myc downstream regulated 1)
- MAML2 (mastermind like transcriptional coactivator 2)
- B3GALT1 (beta-1,3-galactosyltransferase 1)
- BPTF (bromodomain PHD finger transcription factor)
- MAP1B (microtubule associated protein 1B)
- DLG1 (discs large MAGUK scaffold protein 1)
- ZRANB3 (zinc finger RANBP2-type containing 3)
- TET1 (tet methylcytosine dioxygenase 1)
- ZFHX3 (zinc finger homeobox 3)
- SYAP1 (synapse associated protein 1)
- ZKSCAN1 (zinc finger with KRAB and SCAN domains 1)
- HOXC6 (homeobox C6)
- RHOA (ras homolog family member A)
- FN1 (fibronectin 1)
- GPM6B (glycoprotein M6B)
- MAP4 (microtubule associated protein 4)
- CKAP5 (cytoskeleton associated protein 5)
- RPL37A (ribosomal protein L37a)
- IGF2BP2 (insulin like growth factor 2 mRNA binding protein 2)
- TTC3 (tetratricopeptide repeat domain 3)
- EXOC4 (exocyst complex component 4)
- PITPNC1 (phosphatidylinositol transfer protein cytoplasmic 1)
- PHF14 (PHD finger protein 14)
- B2M (beta-2-microglobulin)
- RBM6 (RNA binding motif protein 6)
- PRKDC (protein kinase, DNA-activated, catalytic subunit)
- AKAP12 (A-kinase anchoring protein 12)
- FGFR1 (fibroblast growth factor receptor 1)
- TOP2A (DNA topoisomerase II alpha)
- GTF2IRD1 (GTF2I repeat domain containing 1)
- DENND1A (DENN domain containing 1A)
- USP37 (ubiquitin specific peptidase 37)
- RPL7A (ribosomal protein L7a)
- MBNL1 (muscleblind like splicing regulator 1)
- PTBP2 (polypyrimidine tract binding protein 2)
- PDIA3 (protein disulfide isomerase family A member 3)
- FGFR2 (fibroblast growth factor receptor 2)
- DST (dystonin)
- S100A9 (S100 calcium binding protein A9)
- GPC6 (glypican 6)

Decreased expression (100):
QKI ZEB1 ZFAND3 RPS24 NIPBL RAB7A RNF130 TBCA SSBP2 ARIH1 RHEB TRA2A MATR3 HNRNPU TULP4 JMJD1C CENPE RBM39 ERBIN MED13L ATP8A1 SHOC2 TOP1 TBL1XR1 NPR2
DYRK1A TENT4A TRIO CNOT4 RAD21 SLC25A36 CTBP2 PTK2 FBXW11 RPL32 RLF DNM1L TPST1 ARID4B ELOVL5 RBM25 PSMD14 PHF3 UBE2G1 SETD2 YWHAZ HBP1 TMSB10 NAMPT MAPK8
CBFB GOLGA4 RFX7 UBE2D3 PRC1 HNRNPH1 EP300 NAA15 HSPA5 HIF1A KIAA0232 AFF4 OXSR1 TBC1D12 NF1 CD70 GNAS ILRUN CHCHD3 TFG SCD5 SAR1A PTP4A1 HDLBP FBXW7
MON2 MEMO1 CRY1 ARHGEF11 CBFA2T2 RNF145 APBB2 TUBB ZNF407 NOLC1 GCLC SEC62 CEP290 MTAP MNAT1 LCORL YAP1 SMCHD1 COTL1 USP9X ST13 CARD16 DNAJC1 CTDSPL2 ATP1B3

Gene list: Benztropine (mesylate)_AN3 CA
Benztropine (mesylate) perturbation in AN3 CA cell line (Tahoe Therapeutics)
